RNASE2
Homo sapiens, Harmonizome dataset CM4AI KOLF21J CRISPRi Gene Perturbation Atlas

ribonuclease, RNase A family, 2 (liver, eosinophil-derived neurotoxin). The protein encoded by this gene is a non-secretory ribonuclease that belongs to the pancreatic ribonuclease family, a subset of the ribonuclease A superfamily. The protein antimicrobial activity against viruses. [provided by RefSeq, Oct 2014] (NCBI Entrez Gene Database, 6036)

Set type: gene perturbation
Association: gene-gene perturbation associations by differential expression of gene A following perturbation of gene B
Measurement: gene expression by RNA-seq

Increased expression (228):
NTRK2, GFAP, GABRA6, C19orf67, MYOM3, SLC23A3, BRINP3, CXCL2, TRPV3, ADAMTSL2, SLC22A13, WT1, UPB1, SLCO1B3, IAH1, MS4A4A, SIGLECL1, PPARG, TMEM176A, OR2A42, CELA3B, OR2B2, NOTUM, C3orf22, ZNF556,
TPRX1, EBI3, MEIG1, FXYD2, ISLR2, MNX1, OR6B1, GHRH, PASD1, FGF6, EMCN, KRTAP5-2, KCNE2, COPZ2, BFSP2, BMP3, PTGS1, GALR1, KCNJ1, ITIH2, BOLA2, SHISA3, SPMIP11, HAO2, OTOR,
SLC2A7, RSPH4A, TMPRSS7, TMPRSS6, TMEM40, IMPG1, REP15, ELFN2, DERPC, TMEM275, STRIT1, H4C12, C20orf204, ACP4, H2BW1, H3-4, CFAP206, CCN5, PLAAT4, TBX10, ABCA8, ZAR1L, FCER2, HPR, NXPE2,
TEX101, CLDN2, CLDN9, GGT5, ISM2, SYCP1, TMEM235, MSX2, OR2AT4, OR10AG1, CAPN8, C7, GJD3, OR2L2, C1QTNF9, C1QL3, OR2A14, CYP3A4, HNF4A, BCO1, TEX12, TESPA1, KLK7, LHX2, EDN3,
IGFBP1, CLIC5, AICDA, LRCOL1, ARL13A, TF, STAB1, SCNN1B, DYTN, TREH, PHOSPHO1, SMIM22, UBQLN3, ADGRA1, IL40, TEKT2, KHDC1L, C2CD4A, C22orf42, SFRP4, TAF7L, SLC6A17, KLHL41, ANKRD61, CPSF4L,
HHLA2, EGR2, CYP2C18, CYP24A1, THTPA, LYG2, TBPL2, ERMN, ANXA8, ITPKA, APOL1, GLT6D1, VWA3B, EIF4E1B, CMPK2, DDX4, PSORS1C1, OGFR, SIDT1, NAT16, NLRP14, IFNE, A1CF, ALLC, TMEM156,
PSMA8, FOXP3, PIK3R6, ABCA10, GOLGA8N, SOSTDC1, CALML6, PRH2, IFITM10, PRSS33, NTN3, PRSS54, FCN3, C9orf50, LGALS14, CARD6, RGR, MSMP, LRRN4, FASTKD1, BEAN1, SNX31, WLS, SH2B2, LYPLA1,
RAB1B, SNX8, B4GALT2, PALD1, ZNF280C, RAP1B, BAALC, SF3B2, WDR74, CD226, MROH5, CCDC198, THSD7B, PBLD, GOLIM4, SNRK, CUX1, CDC20B, CFAP97, GPM6A, DRC4, CHAD, RNASEK, RNLS, TDRD5,
RALGAPB, CNGB1, SLC75A1, VTI1B, SYNJ2, SKAP2, CCDC57, ATP5MC3, DCLRE1B, ELMO1, ZFAND5, TOR1B, BCKDK, CPNE4, PRPF3, HEBP2, KANSL2, PPIL6, ZNF554, PDZD4, POP7, PLAGL2, CDH13, NPLOC4, PLP2,
CHST13, POLR2J, DLGAP4

Decreased expression (112):
- SPX (spexin hormone)
- ZNF530 (zinc finger protein 530)
- PTX3 (pentraxin 3)
- KLRK1 (killer cell lectin like receptor K1)
- UBE2D2 (ubiquitin conjugating enzyme E2 D2)
- EGFLAM (EGF like, fibronectin type III and laminin G domains)
- FOLR1 (folate receptor alpha)
- GNA15 (G protein subunit alpha 15)
- LOX (lysyl oxidase)
- ARHGAP20 (Rho GTPase activating protein 20)
- TBX22 (T-box transcription factor 22)
- RNASE4 (ribonuclease A family member 4)
- CD86 (CD86 molecule)
- CACNA2D4 (calcium voltage-gated channel auxiliary subunit alpha2delta 4)
- ATOH7 (atonal bHLH transcription factor 7)
- RNASE1 (ribonuclease A family member 1, pancreatic)
- HYPK (huntingtin interacting protein K)
- LKAAEAR1 (LKAAEAR motif containing 1)
- TNS4 (tensin 4)
- CACNB1 (calcium voltage-gated channel auxiliary subunit beta 1)
- RPL3L (ribosomal protein L3 like)
- ASMT (acetylserotonin O-methyltransferase)
- LY6G5C (lymphocyte antigen 6 family member G5C)
- FBLN7 (fibulin 7)
- ALPK2 (alpha kinase 2)
- ZNF703 (zinc finger protein 703)
- ERFE (erythroferrone)
- SLC17A8 (solute carrier family 17 member 8)
- GDPD3 (glycerophosphodiester phosphodiesterase domain containing 3)
- USP10 (ubiquitin specific peptidase 10)
- NT5C1B (5'-nucleotidase, cytosolic IB)
- C5orf46 (chromosome 5 open reading frame 46)
- CSP2 (CS pseudogene 2)
- RBPJL (recombination signal binding protein for immunoglobulin kappa J region like)
- C22orf31 (chromosome 22 open reading frame 31)
- BHLHA15 (basic helix-loop-helix family member a15)
- DLEC1 (DLEC1 cilia and flagella associated protein)
- LRRC26 (leucine rich repeat containing 26)
- SGF29 (SAGA complex associated factor 29)
- KIF13A (kinesin family member 13A)
- SLC7A9 (solute carrier family 7 member 9)
- IMPG2 (interphotoreceptor matrix proteoglycan 2)
- USP2 (ubiquitin specific peptidase 2)
- LINGO3 (leucine rich repeat and Ig domain containing 3)
- ALG10B (ALG10 alpha-1,2-glucosyltransferase B)
- GRIN3A (glutamate ionotropic receptor NMDA type subunit 3A)
- SPATS1 (spermatogenesis associated serine rich 1)
- P2RX3 (purinergic receptor P2X 3)
- EXOC3L1 (exocyst complex component 3 like 1)
- SLC2A9 (solute carrier family 2 member 9)
- FARS2 (phenylalanyl-tRNA synthetase 2, mitochondrial)
- XKR9 (XK related 9)
- TFDP2 (transcription factor Dp-2)
- FAHD2B (fumarylacetoacetate hydrolase domain containing 2B)
- STT3B (STT3 oligosaccharyltransferase complex catalytic subunit B)
- CCDC85C (coiled-coil domain containing 85C)
- PPP6R2 (protein phosphatase 6 regulatory subunit 2)
- ZNF264 (zinc finger protein 264)
- KARS1 (lysyl-tRNA synthetase 1)
- RAB40B (RAB40B, member RAS oncogene family)
- MSH4 (mutS homolog 4)
- RCC1 (regulator of chromosome condensation 1)
- KLHL25 (kelch like family member 25)
- MISFA (mitochondrial sheath formation associated)
- ZNF586 (zinc finger protein 586)
- CRTC3 (CREB regulated transcription coactivator 3)
- PLSCR2 (phospholipid scramblase 2)
- SPATA6 (spermatogenesis associated 6)
- ALG14 (ALG14 UDP-N-acetylglucosaminyltransferase subunit)
- FECH (ferrochelatase)
- RTKN2 (rhotekin 2)
- RNASEH1 (ribonuclease H1)
- TMEM117 (transmembrane protein 117)
- VAV2 (vav guanine nucleotide exchange factor 2)
- SEMA3A (semaphorin 3A)
- SPRY1 (sprouty RTK signaling antagonist 1)
- INHA (inhibin subunit alpha)
- H2BC26 (H2B clustered histone 26)
- HACD4 (3-hydroxyacyl-CoA dehydratase 4)
- SLC22A23 (solute carrier family 22 member 23)
- COBL (cordon-bleu WH2 repeat protein)
- CPEB2 (cytoplasmic polyadenylation element binding protein 2)
- DPP7 (dipeptidyl peptidase 7)
- TBC1D20 (TBC1 domain family member 20)
- PRKCD (protein kinase C delta)
- ETAA1 (ETAA1 activator of ATR kinase)
- FOXD3 (forkhead box D3)
- H3C6 (H3 clustered histone 6)
- MID2 (midline 2)
- TP73 (tumor protein p73)
- PRKAB2 (protein kinase AMP-activated non-catalytic subunit beta 2)
- VCF1 (VCP nuclear cofactor family member 1)
- NODAL (nodal growth differentiation factor)
- PAIP2 (poly(A) binding protein interacting protein 2)
- MT1E (metallothionein 1E)
- IFI35 (interferon induced protein 35)
- FAM163A (family with sequence similarity 163 member A)
- FIGNL2 (fidgetin like 2)
- ANKRD7 (ankyrin repeat domain 7)
- CIAO2A (cytosolic iron-sulfur assembly component 2A)
- FAM171A2 (family with sequence similarity 171 member A2)
- GAL3ST1 (galactose-3-O-sulfotransferase 1)
- RPUSD3 (RNA pseudouridine synthase D3)
- OPHN1 (oligophrenin 1)
- TEAD2 (TEA domain transcription factor 2)
- NUDT16 (nudix hydrolase 16)
- TASP1 (taspase 1)
- CERS4 (ceramide synthase 4)
- CFAP43 (cilia and flagella associated protein 43)
- HHIP (hedgehog interacting protein)
- POLR3G (RNA polymerase III subunit G)
- SOHLH2 (spermatogenesis and oogenesis specific basic helix-loop-helix 2)
